Organism: Homo sapiens
Source: ChEA3 benchmark signatures
Content: genes that go up after a single transcription factor is knocked out, knocked down or overexpressed (GEO study)

Genes (285):
MAT2A, ZNF486, POM121C, POLR2I, BASP1, NUDC, CXXC5, PSMB5, USP3, TPM2, EPHA4, SMARCC1, SNHG6, UQCRHL, RPL8, RHBDD2, PEA15, TOMM5, ASNS, CALM3, MCM4, CHD7, GPT2, KDM1A, PSMB7,
RPL38, RANBP1, H2AZ1, NREP, KIF1A, DLK1, MYL6, SSBP1, ERGIC3, FJX1, LMNB1, PHGDH, PRICKLE4, NNAT, ATF5, RPLP2, CARHSP1, CDH2, HNRNPD, CUTA, SLC7A5, TYMS, SLC2A3, TMSB15B, RPN1,
MYH10, BCAT1, CDC37, RPA2, HMGN1, AP2S1, ADM, DNAJC9, GARS1, CNDP2, FZD2, RPS27, HMGCS1, TUBA1A, PGRMC1, TSPAN3, TUBA1B, GPC3, CHGA, SNAR-A1, ZNF428, TIMELESS, CALM2, SLC16A12, RPS3,
UCHL1, AKR1B1, VMA21, ENY2, GMPS, PITHD1, HNRNPR, RPL39, FDFT1, AHCYL1, IRX2, LRATD2, NME4, SLC75A1, RACK1, TMEM258, GJC1, LYN, BUD31, TMSB10, DUSP12, EPB41L4A-AS1, CDK4, HNRNPA1P33, MYCN,
VIM, HNRNPAB, TEAD2, FRAS1, SERPINH1, CSNK1G2, MCM7, ROCK2, PTDSS1, DNAJA1, TMEM97, BEX2, RPL30, HNRNPM, FTL, MARCKSL1, TUBB, DYNLL1, FSCN1, RPL41, MRPS6, ACIN1, GLO1, PKDCC, SEPTIN9,
SFRP1, FST, KRT19, TMEM123, CEBPB, MTCH1, GINS2, SOX3, RPSAP9, TUBA1C, CTPS1, RPS19, PFDN5, SLC38A1, DERA, ID3, GNAS, PIK3R2, SNRPF, TRMT5, NUP62, HNRNPA1P10, HADH, SLC20A1, ATF4,
CENPV, ATP5F1EP2, FZD7, HNRNPA3, ALPL, SFRP2, TPM1, RPL3, TMED10P1, H4C3, AIF1L, SHISA2, CNN3, UNG, SRSF2, PSAT1, FAM171A1, ZSCAN18, MFGE8, ILF2, GLRX5, CCND2, AMY1C, SLIT2, ANXA2P2,
RPS20, RPS12, RPS6, SLC44A4, NMRAL1, SEM1, CCND1, MACROH2A2, RABEPK, E2F5, HNRNPA0, YARS1, PLAU, RPL13AP6, SNHG5, MCM3, UFC1, FABP7, ZNF423, RPL39L, NOP10, COX4I1, PNPT1, SOD1, RCC2,
NSMCE4A, DNMT1, NDUFA11, PLCXD1, ACAT2, CTXN1, NTS, JMJD8, TNFRSF21, UHRF1, BTBD2, CCR6, RANGAP1, MACROH2A1, ERP29, SRSF9, ORC6, LDLR, DUSP6, ENC1, UBB, TFDP1, EEF1G, TUBB4B, CBS,
PEBP1, SRP14, CITED2, UBE2E1, PAM, NDUFB2, H3P6, CD81, IMPA2, TP53BP1, DCTPP1, DDIT4, RBM14, LMNB2, RGMA, ODC1, MCM6, ZBED1, H2AX, CCNI, IL18, EIF1, DBI, SGSM2, GATAD2A,
LASP1, MCM2, SLC3A2, TMA7, SUMO3, MAP7D1, ZIC2, MAP2K2, CRABP2, YWHAB, CNTNAP2, SRSF5, SPHK2, ANXA5, RPL35, LILRB3, HACD3, TAF15, HMGN2, EVL, VANGL2, TECR, SRRT, TMSB15A, RPS10,
STOML2, HSPA1B, PRXL2A, LDHB, FASN, HCFC1, SLC44A2, RPS27A, S100A4, SHMT2

Experiment: NANOG KD HUMAN GSE34904 CREEDSID GENE 1349 UP
